# HSP90AA1

Organism: Homo sapiens
Source: CM4AI KOLF21J CRISPRi Gene Perturbation Atlas, Harmonizome

Up-regulated genes (236):
HNF4A OR13A1 CRYGC TBCD AHDC1 CASP3 AMDHD1 ANKRD34A HBZ DNTT CSTB DAPL1 GNG8 TLE7 MBOAT4 SELPLG GCNT3 TRPM1 GYPE NKX1-2 TF PPBP WDR87 LIPI TTLL8
CLDN9 CITED4 CDH23 MPRIP SAMD9 PPEF2 SMIM33 TAS2R50 TUBAL3 ERVH48-1 KRTDAP RAX GJA3 ANXA10 LYVE1 CRYAA SIAH3 RS1 CPT1A MDGA2 MS4A13 DNAJC16 WNT11 CLDN14 RBL1
OSMR IL15RA KLHDC3 NR0B1 C3orf62 GRTP1 CYP2D6 NEURL3 PHF24 MYT1L UGP2 MFAP5 LMX1B SERPINA11 FOXI2 C11orf16 RSPH10B APOBEC4 EZHIP PDIA2 CRYBA1 CCN6 NOTUM UTS2B ZNF835
KISS1 AMER2 EXTL1 ANKRD55 HES2 IKZF3 MUC13 SAMD7 SLC22A9 SAMD5 AGR2 NANOS3 SAXO3 AKR1B15 CIMAP1B INSYN1 ZNF219 MAP3K20 PABPC5 PPP1R27 GREM1 ORM2 SERINC5 RESP18 LHB
ZYX ACSBG2 PTGDR2 KCNE1 POLR2D MPHOSPH9 ZNF24 ANXA13 RSPH10B2 ACTR3C AIFM3 ISLR RFX2 TBC1D26 THAP5 FADS6 SCIN MRGPRX3 FLI1 PTH1R GCGR TRAIP CDK16 RUMY3 SGPP2
GNA11 DLX2 ABCG5 PPP1R14C CHD9 GPR35 CLEC18B SCPEP1 PSORS1C1 NCF2 TUBA3D MARCOL PDILT CCDC142 AKNAD1 PLPP4 CLCF1 CCS SELP ANKRD22 TNFSF10 LRATD2 DNAJC5G ISG20 TBX22
DRAXIN KRT17 IHO1 SETSIP CELA1 RFPL3 TIMM8A OSBP LRRC61 LY6S CELF6 RGPD3 RAB40C FHL1 PCDHB7 C1QTNF2 CARD18 SCNN1G MRPL52 DLL3 PLCG2 IRF5 TGM4 PRRX1 SEMA6C
TTC9B ZNF33A MS4A6A GGT6 NCOR1 ZPLD1 IL17REL DEFB135 ZAP70 XCR1 IL33 TRIM58 CSF1R AKR1C2 CTXND1 FBXW8 TBC1D9 PGLYRP2 ADAP1 TEKT2 TRIM7 BTN1A1 EMCN SLC37A3 NXPE1
MPV17L2 LRP1 HIC1 TTLL13 C15orf62 H2BC12L CARD6 GPX2 CD226 H2AZ2 MLC1 BSND PSG9 PRDM15 ITK ABHD2 PATE2 FGF16 ITIH3 CRB1 ZGLP1 LPAR5 ZIM2 MAP1LC3C RGS7
TDRD6 KRT86 CLEC14A SEC14L3 NRBP1 AKAP14 GC TEKT5 CAPN8 RAG2 STAT2
